Organism: Homo sapiens
Source: Enrichr library LINCS L1000 Chem Pert
Set type: genes differentially expressed after treatment with a drug or compound
Resource: https://clue.io/

Up-regulated or higher (155):
TBX3 SELENOP LGALS3 PLA1A PDGFRL KDM3A RAP1GAP LETMD1 MINDY1 MSLN SPINK1 IDS HERC6 ATF4 TSPAN1 TSPAN8 SEMA3B DAPK1 CLEC2B CYP4B1 OAS1 MLPH NUPR1 IFI6 GCC2
RPS4Y1 NPIPA1 MVP TXNL4B CD9 GDF15 IFI44L DNM1 ADAMTS5 GCNT3 FN1 TSPAN4 LYZ LOX SAT1 SLC7A11 STX1A HNMT SPOCK1 TFF1 MAFF FOXO4 TRPS1 ASAP2 ALDH3A1
MT1F GOLGB1 MTUS1 TSC22D3 SERPINA1 SEC31A PTER AKR1C1 SLC16A6 RIOK3 TRIM2 KDM5D ALDH2 TAF1D SULT1A1 TUBA1A KRT18 CRIP1 SULT1C2 TM4SF1 CCNG2 BHLHE41 BACE2 DNAJB2 SH3YL1
ABHD4 MX2 MAGEA3 MAGEA6 BTG1 SOX9 BIK TMPRSS3 PERP TPP1 ZKSCAN1 TMEM87A CDC42BPA GSN EDNRA NBPF10 LCN2 IGFBP5 ISG20 GABARAPL1 EGFL6 SQSTM1 EIF4B C3 LAMA3
PMEPA1 TOM1L1 AMDHD2 CDKN1C SNHG32 SLC44A4 TMC5 N4BP2L2 SPATA20 WIPI1 KLF4 MXI1 HTATIP2 HMOX1 SRPX PILRB CAPG ABCB6 SULT1A2 KYNU ANKRD10 ABCC3 HOOK2 DARS1 RETREG1
RETREG2 TFPI SYT17 LOC399491 KRT19 SNX6 PLPP2 ERBB3 CTSA DEPP1 AKR1C2 HBP1 IGFBP1 NQO1 FXYD3 VWA5A ZMYND8 NT5E ITPR3 ASPN COL9A3 LIMS1 CLDN18 KLF6 DDX3Y
SCYL3 CD55 KRT15 SYBU UCP2

Down-regulated or lower (120):
- ACAT1 (acetyl-CoA acetyltransferase 1)
- ASF1B (anti-silencing function 1B histone chaperone)
- ATP1B1 (ATPase Na+/K+ transporting subunit beta 1)
- AUTS2 (activator of transcription and developmental regulator AUTS2)
- BIRC5 (baculoviral IAP repeat containing 5)
- C7 (complement C7)
- CCN1 (cellular communication network factor 1)
- CCNA2 (cyclin A2)
- CCND2 (cyclin D2)
- CCNE2 (cyclin E2)
- CDC20 (cell division cycle 20)
- CDC25A (cell division cycle 25A)
- CDC45 (cell division cycle 45)
- CDC6 (cell division cycle 6)
- CDC7 (cell division cycle 7)
- CDCA4 (cell division cycle associated 4)
- CDK1 (cyclin dependent kinase 1)
- CDKN3 (cyclin dependent kinase inhibitor 3)
- CENPN (centromere protein N)
- CENPU (centromere protein U)
- CHEK1 (checkpoint kinase 1)
- CHEK2 (checkpoint kinase 2)
- CKS1B (CDC28 protein kinase regulatory subunit 1B)
- CSRP2 (cysteine and glycine rich protein 2)
- CTNNAL1 (catenin alpha like 1)
- DCK (deoxycytidine kinase)
- DHFR (dihydrofolate reductase)
- DLAT (dihydrolipoamide S-acetyltransferase)
- DNAJC9 (DnaJ heat shock protein family (Hsp40) member C9)
- DPYD (dihydropyrimidine dehydrogenase)
- DTL (denticleless E3 ubiquitin protein ligase adapter)
- EIF1AX (eukaryotic translation initiation factor 1A X-linked)
- ELAVL1 (ELAV like RNA binding protein 1)
- EREG (epiregulin)
- FABP5 (fatty acid binding protein 5)
- FEN1 (flap structure-specific endonuclease 1)
- FGFBP1 (fibroblast growth factor binding protein 1)
- GATM (glycine amidinotransferase)
- GGH (gamma-glutamyl hydrolase)
- GINS1 (GINS complex subunit 1)
- GINS2 (GINS complex subunit 2)
- GJA1 (gap junction protein alpha 1)
- GRWD1 (glutamate rich WD repeat containing 1)
- GTF2A2 (general transcription factor IIA subunit 2)
- H2AX (H2A.X variant histone)
- HAT1 (histone acetyltransferase 1)
- HMGB2 (high mobility group box 2)
- HMMR (hyaluronan mediated motility receptor)
- HOXA10 (homeobox A10)
- HPRT1 (hypoxanthine phosphoribosyltransferase 1)
- ID3 (inhibitor of DNA binding 3)
- IGLL1 (immunoglobulin lambda like polypeptide 1)
- KCTD12 (potassium channel tetramerization domain containing 12)
- LBR (lamin B receptor)
- LIG1 (DNA ligase 1)
- LMNB1 (lamin B1)
- MAD2L1 (mitotic arrest deficient 2 like 1)
- MCAM (melanoma cell adhesion molecule)
- MCM10 (minichromosome maintenance 10 replication initiation factor)
- MCM2 (minichromosome maintenance complex component 2)
- MCM4 (minichromosome maintenance complex component 4)
- MCM5 (minichromosome maintenance complex component 5)
- MCM6 (minichromosome maintenance complex component 6)
- MELK (maternal embryonic leucine zipper kinase)
- MRPL16 (mitochondrial ribosomal protein L16)
- MRPS12 (mitochondrial ribosomal protein S12)
- MSH6 (mutS homolog 6)
- NAT1 (N-acetyltransferase 1)
- NEK2 (NIMA related kinase 2)
- NR1H2 (nuclear receptor subfamily 1 group H member 2)
- NUDT1 (nudix hydrolase 1)
- NUP62 (nucleoporin 62)
- OIP5 (Opa interacting protein 5)
- PAICS (phosphoribosylaminoimidazole carboxylase and phosphoribosylaminoimidazolesuccinocarboxamide synthase)
- PARP2 (poly(ADP-ribose) polymerase 2)
- PBK (PDZ binding kinase)
- PCLAF (PCNA clamp associated factor)
- PCNA (proliferating cell nuclear antigen)
- PLK1 (polo like kinase 1)
- PLK4 (polo like kinase 4)
- POLE2 (DNA polymerase epsilon 2, accessory subunit)
- POLE3 (DNA polymerase epsilon 3, accessory subunit)
- PPP2R1B (protein phosphatase 2 scaffold subunit Abeta)
- PRPS1 (phosphoribosyl pyrophosphate synthetase 1)
- PSMA2 (proteasome 20S subunit alpha 2)
- PXMP2 (peroxisomal membrane protein 2)
- RANBP1 (RAN binding protein 1)
- RCAN2 (regulator of calcineurin 2)
- RFC3 (replication factor C subunit 3)
- RFC4 (replication factor C subunit 4)
- RFC5 (replication factor C subunit 5)
- RPIA (ribose 5-phosphate isomerase A)
- RRM2 (ribonucleotide reductase regulatory subunit M2)
- S100A8 (S100 calcium binding protein A8)
- S100A9 (S100 calcium binding protein A9)
- SKP2 (S-phase kinase associated protein 2)
- SLC27A2 (solute carrier family 27 member 2)
- SLC39A8 (solute carrier family 39 member 8)
- SMC2 (structural maintenance of chromosomes 2)
- STMN1 (stathmin 1)
- SUV39H1 (SUV39H1 histone lysine methyltransferase)
- SYNGR1 (synaptogyrin 1)
- TACC3 (transforming acidic coiled-coil containing protein 3)
- TCF4 (transcription factor 4)
- TFDP1 (transcription factor Dp-1)
- TFRC (transferrin receptor)
- TK1 (thymidine kinase 1)
- TMEM47 (transmembrane protein 47)
- TMPO (thymopoietin)
- TOP2A (DNA topoisomerase II alpha)
- TUBG1 (tubulin gamma 1)
- TYMS (thymidylate synthetase)
- UBE2C (ubiquitin conjugating enzyme E2 C)
- USP1 (ubiquitin specific peptidase 1)
- VDAC3 (voltage dependent anion channel 3)
- VRK1 (VRK serine/threonine kinase 1)
- XIST (X inactive specific transcript)
- YKT6 (YKT6 vesicular SNARE protein)
- ZFP36L2 (ZFP36 like 2 zinc finger CCCH-type)
- ZWINT (ZW10 interacting kinetochore protein)

Set: LJP007 HT29 24H-NVP-BGT226-0.37
